# CPC008 HT29 6H-ncgc00181799-01-10.0

Organism: Homo sapiens
Source: Enrichr library LINCS L1000 Chem Pert
Set type: genes differentially expressed after treatment with a drug or compound
Resource: https://clue.io/

Up-regulated or higher (9):
ASB4, ASGR2, ATG12, CCDC144A, CPNE6, GRK6, PHGDH, PLS1, RFX1

Down-regulated or lower (15):
ATP6V0E1, NPBWR2, DCAF11, BCAT2, PMP22, DTNA, PPIA, HFE, CAB39, HAVCR1, BCR, RARB, AKR1C1, AVEN, BEX4
